Endometriosis C0014175 human GSE7305 sample 149
Homo sapiens, Enrichr library Disease Perturbations from GEO

Study: GSE7305
Set type: genes differentially expressed in disease samples or models against controls
Resource: http://www.ncbi.nlm.nih.gov/geo/

Up-regulated or higher (330):
ABLIM1, ACTA2, ACTG2, ADH5, ADI1, ADIRF, AEBP1, AGR2, AKR1C3, ALKAL2, ANAPC4, ANK2, ANXA5, ANXA7, AP3S1, ARL6IP5, ARPC1A, ARPC3, ATP1B1, ATP1B3, ATP5F1B, ATP5F1C, ATP5MC3, ATP5MK, ATP6AP2,
BEX3, BNIP3L, BORCS7, BST2, C17orf58, C1orf198, C1R, C1S, C3, C4A, C7, CALD1, CALM2, CCDC146, CCDC3, CCN5, CCNG1, CD63, CD99, CDH3, CFH, CFHR1, CHSY1, CKB, CLDN11,
CLU, COL16A1, COL1A2, COL21A1, COL6A3, COLEC11, COPRS, COX7A2, COX7A2L, CPE, CPM, CREB3L4, CREG1, CSDE1, CSRP2, CSTA, CTHRC1, CTNNAL1, CTSL, CXCL12, CYAT1, CYB5A, CYBRD1, CYP11A1, DCN,
DHCR24, DIRAS3, DLK1, DNAJC10, DPM1, DPYSL3, DSTN, ECI1, ECI2, EDNRA, EFEMP1, EIF2S3, EIF3D, EIF3E, EIF4A2, ENC1, EPHX1, EPS8, F13A1, FAM13B, FBN1, FDX1, FHL2, FMO1, FN1,
FTH1, FTH1P5, FTL, GAS1, GAS6, GASK1B, GDI2, GET1, GNG11, GTF2IP1, GUSB, HBA1, HBB, HEBP1, HERPUD1, HEXB, HIF1A, HLA-DRA, HLA-DRB1, HMGN1, HNRNPA0, HOXC6, HSD11B1, HSD3B2, HSP90AB1,
HSPA1B, HSPA8, HSPB1, HTRA1, IDH1, IFI27, IFITM3, IGFBP4, IGFBP5, IGHG2, IGK, IGKV4-1, IRF2BPL, ISCU, ITGA6, ITM2A, ITM2B, KLF2, KMO, KPNA2, LAMP5, LAPTM4B, LTBP1, LTBP2, LXN,
LYZ, MALAT1, MARCKSL1, MATN2, MEG3, MEST, MGARP, MGC24103, MGP, MGST1, MIR503, MIR503HG, MMADHC, MMP26, MORF4, MORF4L1, MORF4L2, MRO, MT-CO2, MT-ND2, MT-ND3, MTPN, MYH11, MYL9, MYLK,
MYOCD, NBL1, NBPF11, NBPF14, NCOA4, NEK7, NEURL1B, NID2, NPM1, NPR2, NPTN, NR4A2, NRIP1, OAT, OAZ1, OGN, OPN3, OSTC, OVGP1, PAPSS2, PCSK5, PDCD4, PDIA3, PEG3, PENK,
PGAM1, PGR, PLA2G2A, PLOD2, PLS3, PLSCR4, PPA1, PPP1R14A, PRDX1, PRDX4, PRKAR2B, PROK1, PROS1, PSAP, PSMG2, PTGES3, PTGIS, PTP4A2, RAB1A, RAB31, RARRES2, RBBP7, RBM3, RCAN2, RGS2,
RNASE1, RNASE4, RPL15, RPL17, RPL18AP3, RPL19, RPL21, RPL22, RPL26, RPL27, RPL3, RPL34, RPL35, RPL36A, RPL36AL, RPL41, RPL5, RPL7A, RPL8, RPLP1, RPN2, RPS13, RPS20, RPS23, RPS25,
RPS26, RPS27, RPS27A, RPS29, RPS5, RPS7, RPS9, RTRAF, RWDD4, S100A10, SCARB1, SCGB1D2, SCP2, SDC2, SDCBP, SEC31A, SELENOP, SELENOW, SEMA3C, SERP1, SERPINA1, SERPINA3, SERPINA5, SERPINE2, SGCE,
SKP1, SLC25A3, SLC25A5, SLC38A2, SLC40A1, SLC47A1, SLIRP, SMAD9, SMIM14, SMOC2, SNAI2, SNHG6, SNHG8, SNX18, SOD1, SPARCL1, SRP9, SSR3, ST13, STAR, STX18, SUB1, TAGLN, TAX1BP3, TBCA,
TCEAL3, TCEAL4, TCEAL9, TCF21, TFRC, TGFBR3, THBS2, TIMP1, TIMP2, TIPARP, TM9SF2, TMA7, TMED10, TMED2, TMSB10, TNXA, TOMM7, TPT1, TSPAN13, UBB, UBXN8, UGDH, USP32P2, VCAM1, VIM,
WDR77, WIF1, YBX1, ZFPM2, ZNF275

Down-regulated or lower (270):
GBP1, LUM, COL15A1, RPIA, HILPDA, RAB13, APOD, SPRY1, HMGB1, UBC, SFN, GPX1, SLC24A3, RPL11, TNFRSF21, PWWP3B, RPS11, IDO1, ESR1, ANXA2, ASRGL1, IGFBP2, RND3, CD55, CD81,
HOXA10, TSHZ3, LGALS1, TMSB4X, SERPINH1, IER2, GADD45A, RASD1, PAPLN, REV3L, MYADM, APEX1, SPARC, ADRA2C, CD248, RCN1, PDGFRB, PMAIP1, PABPC3, RORB, ZYX, WNT2, GLA, RHPN2, OSR2,
SPP1, MDK, DUSP6, GNLY, UBA52, GSTP1, S100A6, MEIS1, FAU, MMP2, BTG2, HLA-C, H1-0, TGM2, ID1, COL5A1, GZMA, TGFBI, MRPS6, GLIPR1, COL6A2, TCF4, ZNF721, ACSL5, ID2,
EEF1A1, TXNIP, FOXO1, MME, COL3A1, CPXM1, RPL24, HLA-B, LOC100272216, ACTN4, IER3, BHLHE40, CCL4, OLFML3, CP, MT-ND4, DKK1, NEAT1, IGF1, PTN, IRX3, PDLIM1, MT1H, RAMP1, TCIM,
CD24, GPX3, FLNA, VCL, CLDN3, C4BPA, RPSA, PPIB, CCN1, GABRP, SFRP1, VCAN, JUND, CXCL14, WDR82, EFNA1, MT1E, MT1G, ZFP36L2, SLC1A1, PTMA, ADM, ALDH1A1, IRS1, PTMAP5,
PCOLCE, FJX1, GANAB, GAPDH, VMP1, ATF3, RPS15A, RPS18, ZNF516, SCGB2A1, UCP2, SLPI, PFKFB3, GEM, FOSB, ANXA2P2, LINC00621, CTSK, MMP7, MT1F, HMGN2, GZMB, RPL39, GNG5, APCDD1,
LOC728061, MIR1244-3, ID2B, H3P6, VEGFA, PRXL2A, IGF2, S100P, TUBA1C, GJA1, CRABP2, MYLIP, RPL28, IGFBP3, RPS28, LDHA, MT-CO1, IGFBP7, PIK3R1, ENPP2, RPL12, CXCR4, ZBTB20, NDUFS5, TXN,
PRDM1, ACTG1, ALDH1A2, PIM3, DDIT4, MAPK6, HSPA1A, PAMR1, NKG7, RPLP0, HAND2-AS1, IL2RB, TUBA1A, EGR3, HLA-J, ERRFI1, MIR21, LGALS3, IGFBP6, COL7A1, CFL1, ACTB, YWHAG, IRF2BP2, UCA1,
DUSP2, NREP, LOC100505776, WEE1, CTSB, GRAMD1C, RPS4X, TSC22D1, XIST, WNT5A, C2CD4A, GABARAP, FBLN1, SOX4, SEMA5A, MT2A, DYNLT3, COL4A2, TUBA1B, OLFML2B, ELF3, PLPP1, MOXD1, PAPSS1, LOC100505584,
CKS2, JUN, EYA2, PAM, LOC100505650, S100A4, RNPS1, CCN2, ANXA4, NXN, H19, PROM1, PAEP, MRFAP1, COTL1, TRIB1, PRPF19, EEF2, MAOA, DUSP1, ECM1, LOC729732, MAFF, B2M, ISLR,
RPS12, MT1X, ZFP36, CDCA7, MKNK2, TMEM45A, SUMO2, ABL1, WT1, SLC26A2, CYSTM1, PTGDS, HOXD10, SAT1, MFAP2, KLF6, BASP1, MT1HL1, ZFP36L1, PFN1
